Organism: Homo sapiens
Source: Harmonizome dataset LINCS L1000 CMAP Chemical Perturbation Consensus Signatures
Set type: small molecule perturbation
Association: gene-small molecule associations by differential expression of gene following small molecule perturbation
Measurement: gene expression by L1000 assay

Increased expression (169):
SIGLEC8, PSMB4, CREBZF, CAPN7, GCLM, ALOX5AP, HLA-DMB, GRIA2, TMEM43, RAB9A, LRP5L, SAP30, TREM2, RPS11, RBBP7, IQCK, TSPAN3, COLGALT2, ZNF43, CYP24A1, TRAF3IP2, ACYP2, PSMA1, KIF2A, FOXJ1,
SLCO2B1, TCTN3, XIAP, ATP8B4, TMEM231, ADAM28, IL33, CDC50A, CYBA, MSTN, HLA-DMA, PSMD14, PIR, GTF2H5, EYA2, ASMTL-AS1, REPS1, TCIM, REV3L, HLA-DRB6, RPS25, MARCHF5, AKR1C3, DENND4A, YAF2,
CCND2, HIPK3, CA8, SLC2A5, WDR48, HMGB3, CSN2, ARL6IP5, PSMD10, GSTCD, GTF2A2, ANKRD17, SCP2, GLRB, MAD2L1, ATP5MG, PODXL, E2F5, LMAN1, MARCHF7, HOXB2, DUSP10, NTRK2, GDE1, GNA13,
SCIN, SLC9A7, TRMT11, CP, CSF1, LDHB, MEP1B, ST7, DNAAF11, ZNF253, ITPR1, SCAMP1, HHEX, F13A1, RPS19, CRYAB, GTF2I, MRPS33, CSTB, PHF20L1, CCDC30, SLC39A6, NMD3, RCHY1, PSMB1,
TIAL1, MRPL9, NME7, ESR1, RRH, NUDT21, TPRKB, UTP11, ANXA1, PAQR6, FGF1, OMG, SOD1, LSM3, PUF60, EFHC2, LMBRD1, NAA15, CYTL1, KCNJ14, HLA-DPA1, CYBB, ID1, PTER, SH3GLB1,
TPD52L1, MS4A4A, NIPSNAP2, TLR1, PTPRC, PLA2G4A, STOML2, SLC16A4, TCEAL1, NQO1, ACVR2B, GPR85, HS3ST1, VSIG4, ZKSCAN8, LPXN, PEX1, PPP4R3A, BRINP2, IPO7, COPZ2, CCZ1B, FCGBP, ATP2B4, CTSS,
AGR2, ABHD18, GNG5, CSN1S1, SMAD5, MOB4, RPRD1A, WEE1, PIAS3, RIT1, CD59, PDCD6IP, ME1, GCNT3, ZNF273, ABHD17B, ATG5, LTBP2, ASCL1

Decreased expression (209):
GFOD1 MEST TES OCRL FXYD7 STOML1 SCARB1 SERPIND1 SRY REEP1 UGT2B4 A1CF MIA3 SLC38A4 CAMTA1 PWWP3A PRR15L F12 RBFOX1 F10 HOXD3 FGFR4 XRCC6 SYNGR4 ACP3
GAS2 CPTP APOA1 ASGR1 PCYT2 NR1H2 ASGR2 ESM1 TTR NVL ATP11B CFHR5 COLGALT1 ABCG5 BAIAP2 IGF2BP2 HOOK1 AGXT ANGPTL8 CACNA2D3 PRKACA ZGPAT PPP6R2 F2 AMBP
DCTN1 CPN2 TGM1 APCS PLXNB2 CYB5R2 CCDC70 KPTN HCK POLR2E CDO1 ATP8A2 CPB2 RANGAP1 SLC4A3 ZBTB48 TFAP2A CCDC134 C6 LMBR1L ARG1 SMTN SERPINC1 RANBP3 SNX10
CRCT1 MAGEL2 FRMPD1 TOP6BL LILRA1 FETUB UPF2 TCP11 CBR4 C8G ARSL PID1 GPLD1 FABP1 TMEM35A NAPA F9 SLC34A1 UPB1 IL36RN NNAT VNN2 MAT1A RAB33B KNG1
PNPLA6 CDK5R1 SLC17A6 ADAM23 PAGE4 APOA2 SHISAL1 LIPC DCP2 ANGPTL3 ETNK2 PPIP5K1 RYBP PRM2 DNPEP NDRG4 SRSF6 CHODL GRK6 GNAI2 ITIH1 SHTN1 GJB1 IFITM3 MTERF3
PLG SLCO3A1 PPT1 AARSD1 SLC6A12 PNOC CELSR3 ZNF668 CYP3A7 PROC SUSD4 YJU2B SLC30A10 HPR MAP3K3 PACSIN2 CERS6 TCEAL2 NKX3-1 RECQL5 TENM3 POLR3G TNNI3 CAMSAP2 NCDN
RAB3A RAD51 ANG HOXB13 SAR1A DHX34 KIF5C SFMBT1 MAPK8IP2 PRND FZR1 UGT2B15 AADAC UFM1 ATRNL1 PCDHA6 CFTR PSORS1C1 ANXA9 KLF11 ELAVL2 CALY FGF21 RPIA SYNGR1
VPS35 F13B RAPGEF4 TLX3 ATP1A3 CCNE1 HPX HSPBAP1 ABCB4 FRAT1 SDC1 MARK4 ARMH3 VTN ADAP1 COBLL1 FXYD1 ARHGEF4 NT5DC2 PKMYT1 RABEP2 MICU1 RUNX1T1 SERPINF2 KIAA0930
ERGIC2 AP2S1 GATA6 DDX41 CYTH4 DSG1 MYBL2 ATAD3A SIRT7

Gene set: BRD-K13526564
